# CPC001 HA1E 24H-cfm 1571 hydrochloride-10.0

Organism: Homo sapiens
Source: Enrichr library LINCS L1000 Chem Pert
Set type: genes differentially expressed after treatment with a drug or compound
Resource: https://clue.io/

Up-regulated or higher (52):
IMPG1, CDK2, DSG2, CRK, ATXN1, DNAJC9, CYP3A43, CD164, TJAP1, CLEC1B, CBFA2T2, CHRDL1, CA12, ELOVL6, NAXD, CMAS, KAZN, CLPX, PMAIP1, PTK2B, BATF, ALPG, MYO1F, NR3C1, ABL1,
IGFBP1, EP400, MLN, ALDOA, CNOT4, EPRS1, CIZ1, CFAP45, CLTA, NOTCH1, ALDH9A1, ZNF669, GCLC, CHRND, RPL39L, DLGAP4, CRISP3, GPRASP3, PSMD10, CACYBP, GAS2, GNB5, DPT, DLGAP1, ARHGAP28,
MSH6, GMNN

Down-regulated or lower (19):
- AASS (aminoadipate-semialdehyde synthase)
- APEH (acylaminoacyl-peptide hydrolase)
- ARHGAP35 (Rho GTPase activating protein 35)
- BBX (BBX high mobility group box domain containing)
- BCL10 (BCL10 immune signaling adaptor)
- CENPS (centromere protein S)
- CEP97 (centrosomal protein 97)
- COCH (cochlin)
- COPZ1 (coat protein complex I subunit zeta 1)
- CSN1S1 (casein alpha s1)
- DPYD (dihydropyrimidine dehydrogenase)
- GNL2 (G protein nucleolar 2)
- NRG1 (neuregulin 1)
- NUDT21 (nudix hydrolase 21)
- REX1BD (required for excision 1-B domain containing)
- TCP11L1 (t-complex 11 like 1)
- UBE2J1 (ubiquitin conjugating enzyme E2 J1)
- WASHC3 (WASH complex subunit 3)
- XBP1 (X-box binding protein 1)
